# GPR153 knockdown 96h HA1E

Organism: Homo sapiens
Source: Enrichr library L1000 Kinase and GPCR Perturbations
Set type: genes differentially expressed after knockdown, knockout, mutation or overexpression of the named gene
Resource: https://clue.io/

Up-regulated or higher (300):
CCDC33, PJA1, SMR3A, SNTB2, ZNF185, BTN2A2, EIF2S1, ESRRA, MAMLD1, FOXB1, ZZEF1, CLEC4E, SRRM2, CRHR1, ARHGAP28, ATP2B3, ECE2, KLK7, SLC43A1, PRKAA2, FRK, ZKSCAN3, NECTIN2, MRPL33, AVL9,
FNDC4, SYNRG, GPR25, ROBO4, ATF2, ZNF556, ITGA6, MAK, MYL12A, MLLT3, ZNF41, LRRC19, ATAD2, PPAT, PCSK7, KISS1, ZNF672, CRYBA1, BBLN, EIF2B5, BCAT1, RAD51C, DIS3, MYCL, AGFG1,
SPX, ZNF592, MSL3, NHP2, USP9X, CDC20, EXOG, CLEC16A, FAM110B, TBC1D8, ERGIC2, ARHGAP26, KLHL24, LHFPL6, UBE2D3, GPN3, CHRNA6, PAPOLG, B4GALT2, ZNF778, SFRP5, AHCYL2, MYBPC3, NFKB2, GNS,
SLC37A4, B9D1, MIR22HG, LIG3, REPS1, SULT1C2, FLJ11710, SIVA1, PIK3R2, FUT3, TAX1BP1, FUT7, SSTR2, CDKL3, LLPH, SH2B2, ATOX1, SCNN1G, KCNC2, METTL8, PHTF2, ACO1, MAP3K14, HELZ, MIP,
RAP1B, PTPN1, MUSK, UBQLN2, BTK, FASTKD4, PBRM1, SLC36A1, MRS2, NDUFAF1, KCNC1, MEAK7, DNAI2, ACTR8, KLF17P1, PYGO1, AAMP, DUSP22, ADGRE3, KCNJ13, LOC100506162, APOC1, COASY, DERL1, PFKFB4,
ANKRD1, CREBZF, NDUFS8, OSBPL1A, ENY2, CTAGE11P, ZNF771, VPS37A, FOXO4, CSTF2T, NXT1, CKAP4, APEX2, HRC, GNAT1, TRADD, SPCS3, PIGA, LPL, SLC18A3, ZC3H7B, CENPE, CAV2, RALGPS1, ATP13A2,
AUH, SLC6A2, GID4, HMGN5, MMRN1, SIGLEC15, SCAND1, COMMD9, NUMB, H2AC4, GLP2R, TTLL5, IDI1, ULK2, NEUROD4, ERF, DHX34, IDE, THAP11, PILRB, LMTK1, KERA, H2BC6, POLR1E, MAP2K3,
APAF1, LOC100129250, RRAD, CPS1-IT1, UQCRFS1, HSPA9, PCDHB11, FBXW7, H2BC10, PACRG, PSMD8, ASB13, COG5, TUBA4B, RCOR1, LTA4H, GTSE1, EVI5, MCAT, AMPD2, PDCD11, EGLN2, RPL31, ABHD18, MRPS18C,
PROS1, MYH6, E2F6, ADGB, ST20, DND1, ZMPSTE24, STS, COL2A1, HK2, LGALS2, KIF25-AS1, GFOD1, WAS, APOO, NR3C1, TNFRSF13B, ST3GAL4, NKAIN1, MCMBP, LYRM1, DYNC1I2, INTS3, FUBP1, BRIP1,
EBF2, PPAN, CCDC170, ZCCHC4, IFT56, CPVL, CLK4, BCKDHB, ETV1, MORF4L2, ZBTB6, FOXL1, PAF1, CPEB3, MMP27, AGTR1, PIDD1, SLC25A10, SYNJ2, ZFP37, PSMG2, SNX24, ELOVL6, SYNPO2L, CHRND,
PABPC3, ZFYVE26, BCAS3, LSR, PPP1R12A, SHH, PRPSAP1, TMEM160, RASAL2, FNDC8, SAP130, PIAS1, NDUFB11, MAP3K20, CCNA1, MAGEH1, MED6, ZRSR2, DPF1, TOR4A, DCLRE1A, MTMR6, FSTL3, LILRP2, DCPH1,
ANKHD1, BTN2A1, CDC25C, C14orf93, RPL7A, CTIF, RAD54L, RPS6, CRK, ZNHIT2, SATB1, ACOT7, DUSP2, COX16, TM9SF1, COQ8A, MTNR1B, EPB41L4A, YBX3, SSUH2, GPR135, LRRC42, ZFTRAF1, CHD4, ABHD11

Down-regulated or lower (300):
AAAS, AARSD1, ABCA3, ABCB11, ABCC1, ABCC9, ABCD4, ACADL, ACAP2, ACVR2A, ADARB2, ADCK2, AFF2, AGGF1, AKIRIN2-AS1, AMH, APOLD1, AQP4, ATP5PB, ATP6V0A2, ATXN3L, BMP7, BPHL, BRSK2, BTG4,
C1orf116, C3orf18, CCL23, CCNB1, CD207, CD44, CD99, CDH8, CENPU, CEP55, CGA, CGREF1, CHM, CHRM4, CHRNB4, CIB2, CLBA1, CLEC4M, CNIH4, CNTFR, CNTN5, COIL, CSNK2A2, CTLA4, CTSF,
CYB5R3, CYP2B6, DBN1, DCAKD, DDX1, DELEC1, DENND2A, DGKE, DIAPH2, DIAPH2-AS1, DKFZP434C153, DNAH2, DNASE2, DRAP1, ECM2, EDNRB, EIF5A2, EN2, ERAP1, EYA3, FAM131B, FAM149B1, FANCG, FARSA, FBXO24,
FETUB, FEZ1, FGF5, FGF9, FHL1, FKRP, FLAD1, FLT1, FLT4, FMO4, FOXM1, FTH1P5, GADD45GIP1, GALT, GAPDHS, GBX2, GCM1, GDE1, GFM1, GFRA1, GINS1, GNRH1, GOSR2, GPATCH4, GPR107,
GPR157, GPR32, GPR37L1, GPR75, GPS2, GRB7, GRIP1, GRM7, GRTP1, GSN-AS1, GTF2B, GUCY1A2, H1-2, HCG4B, HCRTR1, HMGN2, HOXA6, HOXB8, HOXD12, HPGD, HS3ST2, HS3ST3B1, HTN3, HTR7, IFNA16,
IFNB1, IGF2BP3, IGFBP7, IHH, IKZF2, IL17RC, IL5RA, INPP5J, IPO9, ITGA4, ITGB3, JAM3, KCNA3, KCNK13, KCNN2, KCTD13, KIAA0319L, KIAA0513, KIR2DL1, LCOR, LMF1, LOC100128640, LOC100287483, LOC220077, LOC282997,
LOC284244, LOC728855, LOC729799, LPAR3, MAP4K2, MBP, MIA3, MKS1, MLC1, MMP26, MORF4L1, MPL, MSH4, MTMR9, MYO15A, MYO9A, NABP2, NAGLU, NAP1L3, NEK2, NEK3, NF1, NMUR1, NOS1, NOX4,
NPR1, NPY2R, NSUN7, NTRK1, NVL, OCLM, OLR1, OPRM1, OR10H1, OR12D2, OR2H1, OR5I1, P2RX3, PAFAH2, PATZ1, PCGF1, PCIF1, PDE6D, PES1, PEX11B, PGGT1B, PHLDB1, PIGL, PKLR, PKN1,
PLEKHA8P1, PMEPA1, POGK, POU4F2, POU5F1B, PPEF1, PPEF2, PPFIBP1, PPIEL, PPWD1, PRDM5, PRUNE2, PRY, PSPN, PTGS2, RADX, RASA3, RASSF8, RBM34, RBMX, RBMXL2, REL, RIOK2, RPL23A, RPL41,
RPL7, RPN1, RPS18, RPS23, RRP12, RRP7A, S1PR2, SBF1, SCGB1D1, SCN10A, SDC1, SFT2D2, SLC16A8, SLC18A1, SLC1A6, SLC20A2, SLC25A30, SLC30A10, SLC30A4, SLC30A5, SLC33A1, SLC35B1, SLC5A4, SMIM2, SNX29,
SNX3, SOX30, SPARC, SSH1, SSTR5, ST18, STMN2, STX2, SULT4A1, SUSD5, SVIL, SYT1, SZT2, TADA3, TAL1, TBCC, TBCE, TEX12, TEX41, TIMELESS, TJAP1, TLX2, TMEM238L, TMOD2, TNFRSF11B,
TOR1A, TPH1, TPT1, TRAF3IP2, TRPM8, TSR3, TTC31, TXNRD3, UNC93A, VENTXP1, VPS28, WASHC3, WNT2B, XYLB, YIPF3, ZAP70, ZBED4, ZBTB39, ZNF174, ZNF287, ZNF395, ZNF407, ZNF549, ZNF688, ZNF821
